CPC010 VCAP 6H-BRD-K06765193-10.0
Homo sapiens, Enrichr library LINCS L1000 Chem Pert

Set type: genes differentially expressed after treatment with a drug or compound
Resource: https://clue.io/

Up-regulated or higher (48):
AASS, ADH5, ALDOB, AMT, AMZ2, ANK1, ANKRA2, ATP6V1E1, BATF, BCR, BSPRY, BTN3A3, C2orf68, CALM3, CAPRIN1, CCNB1, CDHR1, CEP97, CLEC16A, CORO1A, CTF1, DICER1, DSG2, EDA, EHD2,
ERLIN1, FN1, FOXC2, HSP90B1, HSPH1, IGHM, INVS, ITGB3, KANSL1L, KLHL21, LYRM1, MELK, NAXD, NOTCH1, PKP3, POLD4, PTK2B, RITA1, RNF34, SMC1A, SYNGR3, TMEM258, ZNF586

Down-regulated or lower (13):
- ZNF83 (zinc finger protein 83)
- SMNDC1 (survival motor neuron domain containing 1)
- CHML (CHM like Rab escort protein)
- ATP2C1 (ATPase secretory pathway Ca2+ transporting 1)
- RRP1B (ribosomal RNA processing 1B)
- CACNB1 (calcium voltage-gated channel auxiliary subunit beta 1)
- CCNC (cyclin C)
- SPAG7 (sperm associated antigen 7)
- ACSBG1 (acyl-CoA synthetase bubblegum family member 1)
- BTBD7 (BTB domain containing 7)
- AIF1 (allograft inflammatory factor 1)
- COPB2 (coat protein complex I subunit beta 2)
- FBXO11 (F-box protein 11)
